Gene set: sitosterol-4073
Species: Homo sapiens
Database: Harmonizome dataset CMAP Signatures of Differentially Expressed Genes for Small Molecules
Set type: small molecule perturbation
Association: gene-small molecule associations by differential expression of gene following small molecule perturbation
Measurement: gene expression by microarray

Increased expression (97):
- ADGRB2 (adhesion G protein-coupled receptor B2)
- ADH7 (alcohol dehydrogenase 7 (class IV), mu or sigma polypeptide)
- ANGPTL2 (angiopoietin like 2)
- APOBEC3F (apolipoprotein B mRNA editing enzyme catalytic subunit 3F)
- APOL3 (apolipoprotein L3)
- ATP6V0A4 (ATPase H+ transporting V0 subunit a4)
- BCHE (butyrylcholinesterase)
- BET1L (Bet1 golgi vesicular membrane trafficking protein like)
- BHMT2 (betaine--homocysteine S-methyltransferase 2)
- BRINP2 (BMP/retinoic acid inducible neural specific 2)
- C4BPA (complement component 4 binding protein alpha)
- CADM1 (cell adhesion molecule 1)
- CASP1 (caspase 1)
- CASP10 (caspase 10)
- CCL23 (C-C motif chemokine ligand 23)
- CCNK (cyclin K)
- CD53 (CD53 molecule)
- CEACAM5 (CEA cell adhesion molecule 5)
- CEACAM7 (CEA cell adhesion molecule 7)
- CEP295 (centrosomal protein 295)
- CHRNB3 (cholinergic receptor nicotinic beta 3 subunit)
- CHST5 (carbohydrate sulfotransferase 5)
- CLUL1 (clusterin like 1)
- DICER1 (dicer 1, ribonuclease III)
- DNPH1 (2'-deoxynucleoside 5'-phosphate N-hydrolase 1)
- DOK4 (docking protein 4)
- DPY19L1P1 (DPY19L1 pseudogene 1)
- EBF2 (EBF transcription factor 2)
- EMX1 (empty spiracles homeobox 1)
- ERCC4 (ERCC excision repair 4, endonuclease catalytic subunit)
- FBXW10B (F-box and WD repeat domain containing 10B)
- FGB (fibrinogen beta chain)
- FOS (Fos proto-oncogene, AP-1 transcription factor subunit)
- GCNT1 (glucosaminyl (N-acetyl) transferase 1)
- HGF (hepatocyte growth factor)
- HIPK3 (homeodomain interacting protein kinase 3)
- HNRNPDL (heterogeneous nuclear ribonucleoprotein D like)
- IGFBP7 (insulin like growth factor binding protein 7)
- KCNAB1 (potassium voltage-gated channel subfamily A regulatory beta subunit 1)
- KDM7A (lysine demethylase 7A)
- KLHL22 (kelch like family member 22)
- KRT16 (keratin 16)
- LIG3 (DNA ligase 3)
- LILRB3 (leukocyte immunoglobulin like receptor B3)
- LPAL2 (lipoprotein(a) like 2 (pseudogene))
- LRIG1 (leucine rich repeats and immunoglobulin like domains 1)
- MAP2K7 (mitogen-activated protein kinase kinase 7)
- MICAL2 (microtubule associated monooxygenase, calponin and LIM domain containing 2)
- MMP10 (matrix metallopeptidase 10)
- MT4 (metallothionein 4)
- MYBPC3 (myosin binding protein C3)
- NCF4 (neutrophil cytosolic factor 4)
- NDN (necdin, MAGE family member)
- NPAS3 (neuronal PAS domain protein 3)
- NUP88 (nucleoporin 88)
- PAEP (progestagen associated endometrial protein)
- PAWR (pro-apoptotic WT1 regulator)
- PAX8 (paired box 8)
- PDE2A (phosphodiesterase 2A)
- PDE4A (phosphodiesterase 4A)
- PDGFB (platelet derived growth factor subunit B)
- PHTF2 (putative homeodomain transcription factor 2)
- PML (PML nuclear body scaffold)
- PNLIPRP1 (pancreatic lipase related protein 1)
- PON1 (paraoxonase 1)
- PPP2R1B (protein phosphatase 2 scaffold subunit Abeta)
- PRDM1 (PR/SET domain 1)
- PRELID3A (PRELI domain containing 3A)
- PRKCI (protein kinase C iota)
- PRR5 (proline rich 5)
- PTBP3 (polypyrimidine tract binding protein 3)
- RANBP1 (RAN binding protein 1)
- RBM26 (RNA binding motif protein 26)
- RCE1 (Ras converting CAAX endopeptidase 1)
- RCHY1 (ring finger and CHY zinc finger domain containing 1)
- RNF126P1 (ring finger protein 126 pseudogene 1)
- SELP (selectin P)
- SEMA6B (semaphorin 6B)
- SERPINA1 (serpin family A member 1)
- SKP2 (S-phase kinase associated protein 2)
- SLC14A1 (solute carrier family 14 member 1 (Kidd blood group))
- SLCO5A1 (solute carrier organic anion transporter family member 5A1)
- SMAD5 (SMAD family member 5)
- SOX21 (SRY-box transcription factor 21)
- SPOCK3 (SPARC (osteonectin), cwcv and kazal like domains proteoglycan 3)
- SPRED2 (sprouty related EVH1 domain containing 2)
- STAT4 (signal transducer and activator of transcription 4)
- SYNM (synemin)
- TBC1D2 (TBC1 domain family member 2)
- TBX1 (T-box transcription factor 1)
- TCP10L3 (t-complex 10 like 3 (pseudogene))
- TRIM15 (tripartite motif containing 15)
- TRPM8 (transient receptor potential cation channel subfamily M member 8)
- UCP1 (uncoupling protein 1)
- UGT2B4 (UDP glucuronosyltransferase family 2 member B4)
- WNT8B (Wnt family member 8B)
- ZNF155 (zinc finger protein 155)

Decreased expression (97):
PLPPR1, LIME1, PYCR3, TMEM212, DPYS, TMEM53, AP1G2, FAM120C, CNTLN, SELL, BTD, FAM222B, SCUBE3, GRAMD4, CNN1, GTF2A1, OSR2, TRIM25, PLD3, KLF3, IFT140, ARR3, CD68, RAPSN, GABBR1,
LOC730101, LHPP, PACS1, MMP2, USP27X, METTL16, CLUHP3, BCL2L2, MYLK, CMKLR2, KIAA0319L, ANP32A-IT1, ZNF76, ADTRP, PCYT2, F3, THSD4, OPA3, LOC390998, NTSR1, JCAD, CTDP1, NAG18, PCDHGA10, TSC22D4,
SLC6A20, SH3TC2, BTF3P12, EXD3, H1-3, ABL2, SMR3A, RPL23AP32, TUBA4B, LOC729164, BMP10, SPTBN2, ASTN1, IBA57, TRPV1, KIFC3, C6orf47, MTCP1, MAPK12, DRC8, ZC3H12A, NFKBIL1, EYA3, LRP4, NT5M,
TMEM120B, STAG3L4, PADI1, MFSD11, PTGES2, ZNF702P, NADSYN1, ZNF268, ARHGEF16, STMN4, LYL1, KANSL1L, COX6A2, SSTR4, AOC2, FBXO22, ZNF358, GNA14, FMO4, TUBA3C, GRTP1, HAMP
